Organism: Homo sapiens
Source: KnockTF
Method: differential expression after knockdown or knockout of a transcription factor or cofactor; direction is not given

Most changed genes, in the source's order (500):
KRT78, CHIT1, PMEPA1, STOX2, KRT6A, B3GALT5, GRIK3, EMX2OS, DPYSL5, LHX1, LOC100240735, MOG, COL16A1, MDFI, ZMAT4, LILRB1, PSD3, PRDM5, KLRD1, LILRB4, EPHA8, RNF112, NLRP3, SRL, DCDC2,
DPEP1, INPP4B, MYL7, B3GAT1, CD300LG, FAT3, OR4D9, BMP7, ADAM12, MTUS1, PTPN3, FAP, MRO, NOS1, ABCA9, WFIKKN2, LMO3, KLK5, CLIC5, INAVA, FBXO40, ALOX12B, LOC375196, CNDP1, BNC2,
WBP2NL, LOC388942, RAPGEF4, CCN6, DDX25, BCL11A, PADI1, THNSL2, ACOX2, SOX11, AP1M2, CHRNA3, CGNL1, HUNK, SIRPB2, PRAP1, PHF21B, CYP39A1, ZNF462, PROM2, MUC6, CXCR1, NPNT, DNAH9, ASB2,
AMN, IL11, LIN7A, MYO5C, PKD1L1, ZHX2, LRRC19, SELL, MBP, OPN1SW, CREB3L3, ITK, TAGAP, RUFY4, RASGRF1, SLC9A7, LRP2, CCL3L3, SLC6A4, EFNA5, SLC1A2, DPYSL3, PPP4R4, DCLK1, EGFR,
CD34, INSYN2B, SPATA6, ADA2, FMO1, OR11A1, IL6R, JAG1, GRAMD1B, MPPED2, FRMPD1, DNAH6, SCNN1B, ENHO, DCLK2, RIMKLA, ZFP3, DBIL5P2, TMEM184A, S100A3, ENOX1, CDH6, TDO2, SOX7, C16orf90,
RDH8, CSMD2, LOC100422737, MYOC, TNC, ISM2, RIMS4, MYCBPAP, PADI3, SCN1A, CATSPERT, PCDH7, VAT1L, KCNH6, MIXL1, MGAM, PDE6A, CDH3, ME3, INMT, EFEMP1, UNC80, IL24, SOAT2, OR10P1,
RPL13AP3, BTBD17, NKAIN1, SLC19A3, IGFBP3, GCNT1, MT3, TUBA3E, MYT1L, HLA-G, GLI2, ESR1, CRX, TFEC, LCT, HOXC11, ARHGAP40, ST6GAL2, ANO4, L3MBTL4, MMP10, LRRC15, RAX2, NAALADL2, CTNNA3,
LENEP, HIGD1B, ADAM32, ADCY2, KMO, SEMA3D, NEK10, SEPTIN4, CLEC5A, RBP1, DIPK2B, ZNF486, VSTM2L, CD5L, EPB41L4A, SLC47A1, ZNF385B, PLPPR1, SCHIP1, LGI2, WNT3A, ITIH3, BDKRB2, WDR87, LRRC14B,
TRIM31, CFAP90, LOC100289650, UGT1A5, SPON1, MOBP, LRMDA, GPC5, EPHA1, NR5A2, CPN1, SIGLEC15, TIAM1, RSPH10B, FST, DCC, WWC1, PLAC8, SH2D1A, H4C12, GADD45B, SLC22A16, P2RY10, PKD2L2, SLC4A4,
PCDHA6, RFX4, RIPOR2, GNLY, CCNA1, RGS8, GALNT13, TKTL2, CADPS, LEP, POTEC, FAT4, SLC22A25, FLJ42393, LRRC43, MYO3A, SEZ6L, KCNIP3, GBX1, PRSS45P, SYNGR4, AMOTL2, LOC643733, SLC14A1, SPAG17,
PGAM2, DNAJB7, LRRN3, KLK15, SH3D19, ZNF704, GARIN1B, GRM4, LRTM2, NSG2, TMEM220, ITPK1-AS1, KLK3, GLOD5, CC2D2B, ZNF471, ATP6V1G2, OR7A17, SPINK13, SLX1B, DOCK5, PLXNA4, IL17C, OR10J3, PAG1,
IRAK3, RASAL3, LOX, MUC5B, OGFRL1, FEZF1, CATSPERB, PAQR5, HMGA2, CDH12, NMNAT2, NLRP14, ALOX15, SNX7, FRZB, PCDH19, SUSD5, C1QTNF1, CBY2, PODN, FAM20C, RGS6, MRGPRX2, COL25A1, PRELP,
BNIP5, GRM7, COL4A6, KLKP1, LOC339803, TNF, LOC100130950, KRT17, FLJ21408, RGL4, LRRTM4, CSH1, SLC6A1, TMEM174, ATP1A2, BARX1, C1QC, SHANK2, OR2AG1, HTR1D, HIGD2B, SLC12A3, SIRPB1, CCL25, MNDA,
PCBP3, ODF4, BEST2, SLC1A3, KRT31, KCNH1, CHRFAM7A, GDNF, GSG1L, KCNJ10, TMEM132C, DNAH2, KRT19P2, LINC02249, TNFSF12-TNFSF13, TFCP2L1, WNT9B, ENPP1, TBC1D29P, MATN3, TMEM63C, GARIN3, ABCC6P1, SYCN, UBL4B,
LRRTM1, HSPA2, LPP, IGSF22, SPDEF, FHL1, PRPS1L1, CNGA3, FCAMR, TGM4, H1-6, THSD7A, NOS2, FOXC1, KCNQ2, TYR, SLC15A1, PDE6C, SLC1A1, TNR, C20orf173, SMO, DSG3, DTX1, MMRN1,
MTTP, PARVG, SLC24A4, IL22RA1, GFRA1, CACNA2D1, TGFA, ASB11, PRTG, MS4A14, LOXHD1, KRT1, AMZ1, GPR152, KCNMB2, FCGR3A, LOC284632, TMEM229A, NLRP12, FUT5, PROC, ELF5, LPO, SLC36A2, LIMS3,
PPAN-P2RY11, CNTN6, KRT7, SLC13A5, KIF6, ANKK1, VSNL1, ARNT2, FNDC8, RBPJL, AMOT, MTUS2, NPAS3, AQP2, RIMS2, UPP1, KIR3DX1, GJA5, NKG7, ENAM, CAPN11, LILRP2, RPH3A, YBX2, HRH2,
APOA2, USH2A, CLNK, UPK2, OLFM1, ADAMTS12, FLACC1, GSDMA, SHE, TLR10, RGS7, GJC1, RNF222, CRIP1, FAM153A, MATN4, MYO5B, COL28A1, CPA4, CLEC7A, CCNP, IGFBP2, XPNPEP2, SHROOM2, CCDC68,
EYS, FAM111B, KRT222, PTP4A1, PEX39, COL27A1, FBN3, TNS4, CLEC4F, PART1, ROBO4, FCRL3, ADORA1, ISLR2, CTAG1B, APOC2, KLRG2, ABLIM1, LINC03040, POU5F1P3, ARHGEF4, MAF, LAX1, ZNF382, GBP4,
CALY, MEGF11, ALB, ABCG4, NLRP4, SIDT1, SCTR, CCL22, NECAB2, PTPRZ1, BHLHE23, KCNA5, DPP6, RAX, CLDN10, TBX3, ABCG5, ADAMTS17, JPH2, BOLL, B3GNT7, ACAN, TCHH, CYP4A22, LRRC38

Perturbed factor: FOXM1 (DataSet_02_37)
